Organism: Homo sapiens
Source: Enrichr library RummaGEO DrugPerturbations 2025
Set type: genes differentially expressed after treatment with a drug or compound
Resource: https://rummageo.com/

Up-regulated or higher (822):
AARS1, ABCA10, ABHD17C, ABHD6, ABRAXAS2, ACBD3, ACD, ACTN2, ACVR2A, ADAM17, ADAMTS20, ADAP1, ADAR, ADARB2, ADGRE1, ADM2, ADPRM, ADRA2C, ADRB3, AFF2, AFTPH, AGXT, AHR, AIM2, AK5,
AKAP3, ALKBH1, ALPK1, AMBRA1, AMDHD2, AMPD3, ANGPTL1, ANKDD1A, ANKIB1, ANKRA2, ANKRD30B, ANKRD45, AP1AR, AP4E1, APOBEC3G, APOL1, APOL2, APOL3, ARHGAP12, ARHGAP24, ARHGAP25, ARHGAP29, ARHGAP40, ARHGEF2, ARL5B,
ARMC9, ARMCX1, ARMCX3, ASB11, ATF3, ATG14, ATL1, ATP1A2, ATP6V0A1, ATP6V0D2, ATXN7L1, AZIN2, B2M, B9D1, BATF2, BBS12, BCL10, BCL2L13, BCL2L2, BEST1, BIRC2, BLZF1, BMF, BRF2, BRIP1,
BROX, BSCL2, BST2, BTC, BTG1, BTN2A1, BTN2A2, BTN3A1, BTN3A2, BTN3A3, BUB1B-PAK6, C1orf54, C1R, C1S, C20orf141, C21orf91, C3, C4BPA, C6orf62, C6orf89, C9orf72, CAB39L, CABP1, CARD6, CASP1,
CASP7, CASP8, CBLL1, CCDC117, CCDC149, CCDC174, CCDC194, CCDC66, CCKAR, CCL5, CCND2, CCR1, CCSER2, CD164, CD177, CD274, CD68, CD83, CDADC1, CDK20, CDK5R2, CDK7, CDKL3, CEMIP, CEP126,
CERT1, CFAP36, CFAP418, CFAP54, CFAP69, CFAP73, CHMP5, CHRM3, CHRNA1, CIMIP6, CIRSR, CLBA1, CLCN6, CLDN12, CLEC1B, CLHC1, CLINT1, CLIP4, CMPK2, CMTR1, CNGA3, CNOT10, COG3, CPLANE2, CPNE4,
CPT1B, CREB3L4, CREB5, CRIPTO3, CRYBA4, CRYBG1, CSAG2, CSF2, CTNS, CTSA, CTSL, CTXND2, CWC25, CXCL10, CXCL11, CXCL3, CXCL8, CYB5R1, CYP2J2, DACH1, DCP1A, DCP1B, DDIT3, DDX10, DDX60,
DDX60L, DENND2D, DHRS7, DHX32, DHX34, DHX58, DMRTC2, DNAAF11, DNAH7, DNAJB4, DNAJB9, DNAJC25, DNALI1, DRC9, DTNBP1, DTX3, DTX3L, DUSP3, DUSP5, DUSP6, DUXB, E2F6, E2F7, EAF1, EEF1AKMT3,
EGFL6, EGFL7, EIF2AK2, ELOF1, EML2, EML6, ENTHD1, EPB41, EPC1, EPHA4, EPSTI1, ERBB4, ERCC6, ERN1, ESCO1, ESRP1, ETNK1, ETV1, ETV4, ETV7, EVI2B, F2RL1, FABP3, FAM117A, FAM13A,
FAM167A, FAM91A1, FASN, FBXO10, FBXO38, FBXO39, FBXO6, FCMR, FCRLA, FEM1C, FGF13, FLII, FNDC3A, FRMD5, FRRS1, G0S2, GABRG1, GADD45A, GALK2, GALNT12, GATAD1, GBA1, GCC1, GGPS1, GIMAP2,
GJA10, GK, GLDN, GLMP, GLRX, GMPR, GNPDA1, GOLPH3L, GORAB, GPAT3, GPATCH3, GPBP1, GPHRA, GPHRB, GPNMB, GPR158, GPR176, GPR75-ASB3, GSDMB, GTPBP2, GZMB, H1-2, H1-3, H4C15, HABP2,
HDAC9, HELZ2, HERC5, HERC6, HEXA, HEXB, HFE, HLA-A, HLA-B, HLA-C, HLA-DOB, HOXB5, HOXB9, HRNR, HSCB, HSPBAP1, HTR7, ICAM1, ID4, IFI16, IFI30, IFI35, IFI44, IFI44L, IFI6,
IFIH1, IFIT1, IFIT1B, IFIT2, IFIT3, IFIT5, IFITM1, IFITM3, IFNB1, IFNL1, IFNL2, IFNL3, IFT70A, IGDCC4, IGFBP1, IGIP, IGSF5, IL12A, IL12RB1, IL15, IL17D, IL1A, IL1RN, IL24, IL32,
IL33, IL6, ING4, INSL4, IRAK2, IRF1, IRF2, IRF7, IRF9, ISG15, ISG20, ITGA2, ITGA6, ITM2C, ITPKC, JAK2, KANSL1L, KCNJ2, KCNQ3, KCNT2, KDSR, KIAA1217, KLF4, KLHDC1, KLHDC7B,
KLHL38, KRCC1, KRT34, KRT75, KRTAP11-1, KRTAP2-3, LAMA4, LAMB3, LAMP3, LAP3, LARP7, LCE5A, LCN2, LDAF1, LGALS8, LILRA6, LIPH, LIPT1, LMO2, LOXHD1, LPAR6, LPXN, LRIF1, LRP12, LRRC1,
LRRC37A2, LRRC39, LRRC3B, LRRC8B, LTAP1, LY6E, LY96, LYPD6B, LYPLAL1, LYSET, MACROD2, MAL2, MANBA, MANSC1, MAP2K6, MAP3K7CL, MARCHF3, MARCHF8, MCF2L, MCHR2, MCPH1, MCTP1, MED12L, METAP2, MFSD1,
MFSD8, MGA, MIA3, MOK, MORN4, MOSPD2, MSANTD3, MSANTD3-TMEFF1, MSMO1, MTHFR, MX1, MX2, MYCBP2, MYMK, N4BP1, N4BP2, N4BP2L2, NAMPT, NAT16, NBPF11, NBPF4, NBR1, NCF2, NCKAP5, NCOA7,
NECAP1, NELL1, NFE2L3, NFKB2, NIM1K, NIT1, NLRC5, NLRP4, NMI, NOCT, NOMO3, NPHP1, NPIPA2, NPTX2, NRCAM, NSMAF, NSMCE3, NSUN4, NT5E, NUAK2, NUPR1, NXPE1, OAS1, OAS2, OAS3,
OASL, OCLN, ODAD4, ODR4, OLFM3, OPTN, OR2V1, OSBPL10, OTOA, OTOF, OTOGL, OTUD1, OVCH1, P2RY1, PAIP2, PAPOLG, PARP11, PARP12, PARP14, PARP6, PARP9, PATL1, PATL2, PCDH1, PCDHGC5,
PCNX2, PDE4D, PDP2, PDPR, PDZD2, PEX12, PFKFB2, PFKFB4, PHEX, PHF11, PHLDA1, PI4K2A, PICK1, PIERCE2, PIGH, PIK3AP1, PIK3IP1, PINLYP, PIWIL2, PLA1A, PLA2G4A, PLA2G4C, PLAAT4, PLB1, PLEKHA4,
PLEKHG1, PLEKHH2, PLEKHO2, PLSCR1, PMP22, PNPT1, PPCDC, PPM1K, PRKAB2, PRKD2, PRPH2, PRR16, PRR20G, PRR3, PSMB8, PSMB9, PTEN, PTPDC1, PTPRH, PTRH2, R3HCC1L, RAB29, RALA, RANBP3L, RAPGEF3,
RBCK1, RBM18, RBM41, RBM48, RELB, RETREG3, RFPL1, RFX5, RGS17, RHBDL2, RHEBL1, RHOQ, RIGI, RIPK2, RIPPLY2, RNASE7, RNF113A, RNF114, RNF13, RNF185, RNF6, RNMT, RPAIN, RPGR, RPP38,
RPS6KC1, RRAGC, RSAD2, RTL9, RTP4, RUFY2, RUNX2, RXFP1, SACK1G, SAMD9, SAMD9L, SAMHD1, SAR1A, SAT2, SAV1, SC5D, SCN4A, SCPEP1, SCYL3, SEC11C, SEC14L2, SEC14L3, SEMA3D, SEMA3F, SEPHS2,
SEPSECS, SEPTIN12, SETD4, SEZ6L2, SH2D3C, SH2D5, SH3RF2, SHFL, SHLD3, SIGLEC11, SLC12A6, SLC14A1, SLC15A3, SLC16A9, SLC20A1, SLC22A15, SLC25A28, SLC25A38, SLC26A6, SLC2A10, SLC30A7, SLC35G2, SLC36A1, SLC38A7, SLC41A2,
SLC4A1AP, SLC9A4, SLC9A8, SLCO4C1, SLITRK6, SLU7, SMAD1, SMCR8, SMG7, SMIM10L1, SMPDL3A, SNPH, SNX11, SOST, SOWAHB, SP100, SP140L, SPACA7, SPATA17, SPATS2L, SPIN3, SPINK13, SPIRE1, SPOCK1, SPOP,
SQOR, SQSTM1, SRGAP1, ST3GAL1, ST7L, STARD10, STAT1, STAT2, STEAP1, STEAP2, STX18, SUPT7L, SUPV3L1, SVIL, SWT1, SYF2, SYK, SYNM, SYNRG, SYPL2, SYS1, SYTL3, TAC3, TAF1D, TAF7,
TAPBPL, TAS2R1, TBC1D15, TBC1D19, TCEAL1, TCEAL9, TCIM, TDRD7, TFPI2, TGM4, TGM5, THAP10, THEMIS2, TIFA, TIGD6, TIGD7, TIMM23B, TLR1, TLR3, TLR6, TM4SF19, TMEM125, TMEM140, TMEM156, TMEM186,
TMEM229B, TMEM234, TMEM244, TMEM260, TMEM62, TMEM63A, TMIE, TMIGD3, TNF, TNFAIP3, TNFAIP8, TNFRSF14, TNFRSF1B, TNFRSF9, TNFSF10, TNFSF4, TOM1, TOX4, TPBG, TRAF1, TRAF6, TRAFD1, TRANK1, TRIB3, TRIM14,
TRIM21, TRIM22, TRIM25, TRIM26, TRIM29, TRIM38, TRIM39, TRIM5, TRIM56, TRIM6-TRIM34, TRIM69, TRIML2, TRPV1, TRPV6, TSGA13, TSLP, TSPAN5, TSTD2, TTC21A, TUNAR, TXLNB, TYW2, UBA7, UBE2D3, UBE2L6,
UBQLNL, USHBP1, USP18, USP3, USP36, USP6NL, UTY, VAMP4, VCPKMT, VPS11, VTCN1, VWA3B, WARS1, WASHC2A, WASHC2C, WASHC4, WDR48, WIPI1, WLS, XAF1, XBP1, XDH, XIRP2, XKRX, XPC,
YIPF1, YIPF4, YOD1, ZBTB21, ZBTB32, ZBTB48, ZC3H12C, ZC3HAV1, ZCCHC2, ZCCHC8, ZCWPW2, ZFAND4, ZFP37, ZFP69B, ZFYVE26, ZG16B, ZIC5, ZKSCAN5, ZMAT4, ZMYND8, ZNF10, ZNF140, ZNF16, ZNF189, ZNF2,
ZNF212, ZNF222, ZNF225, ZNF226, ZNF227, ZNF274, ZNF283, ZNF317, ZNF350, ZNF382, ZNF398, ZNF410, ZNF416, ZNF423, ZNF425, ZNF433, ZNF438, ZNF451, ZNF461, ZNF471, ZNF490, ZNF510, ZNF546, ZNF550, ZNF557,
ZNF566, ZNF571, ZNF572, ZNF596, ZNF613, ZNF615, ZNF670, ZNF671, ZNF674, ZNF691, ZNF697, ZNF773, ZNF774, ZNF783, ZNF79, ZNF790, ZNF791, ZNF860, ZNFX1, ZSCAN12, ZSCAN22, ZXDA

Down-regulated or lower (792):
ABL1, ACADSB, ACBD7, ACKR3, ACMSD, ACOT7, ACTG1, ACTN4, ADAM9, ADCY8, ADD1, ADGRA3, ADISSP, AFDN, AHCTF1, AHCY, AHNAK, AK3, AKAP1, AKAP12, AKR7A2, ALDH1B1, ALX4, ANAPC15, ANKRD50,
ANLN, ANP32E, ANXA1, ANXA2, AP2M1, APAF1, APLP1, APLP2, APOF, APPL1, ARB2A, ARHGAP11A, ARHGAP11B, ARHGEF10, ARHGEF26, ARHGEF39, ARID1A, ARL3, ARL6IP1, ARPC5, ARPP19, ASF1B, ASPM, ATAD2, ATL3,
ATP11C, ATP2B4, ATP5F1A, ATP5F1B, ATP5MC1, ATP5MC3, ATP5MG, ATP5PO, AURKA, B3GLCT, BACE1, BCAM, BCAS1, BCL7C, BICC1, BICD2, BIRC5, BMP4, BMPER, BMPR2, BOLL, BPNT2, BRI3BP, BTBD7, BTN3A3,
BUB1, BUB1B, C1orf167, C8orf58, CACNA2D1, CALM3, CAMK4, CAMSAP1, CAP1, CAPN2, CAPNS1, CARHSP1, CARS2, CASTOR2, CBX5, CCDC85C, CCNE1, CCNF, CCNG1, CCNI, CD109, CD302, CDC20, CDC42BPB, CDCA3,
CDCA4, CDCA7L, CDCA8, CDH13, CDK14, CDK16, CDKN2C, CDKN2D, CDKN3, CEBPA, CENPA, CENPE, CENPF, CENPM, CENPX, CEP112, CEP55, CEP85, CERK, CERS2, CFH, CHD4, CHST12, CHST3, CISH,
CKAP2, CKAP5, CLDN34, CLDN5, CMPK1, CMTM4, CNN2, CNN3, COL11A1, COL18A1, COLEC12, COQ2, COQ3, CORO1C, COX4I1, COX5A, COX6A1, COX6B1, COX6C, COX7B, COX7C, COXFA4, CPZ, CRLF1, CS,
CTDSPL, CTIF, CTNNAL1, CTSC, DAPK1, DAZAP1, DCTN3, DCTPP1, DCXR, DDB1, DDX39B, DEK, DEPDC1B, DESI2, DGCR8, DHDDS, DHFR, DHX15, DHX9, DIAPH1, DIP2A, DLGAP5, DNAJC5, DOCK1, DPY19L1,
DPYSL3, DTYMK, DUT, DYNLRB1, E2F1, E2F8, ECT2, EDIL3, EDN1, EEF1A1, EEF1D, EEF1G, EFEMP1, EIF3B, EIF3L, EIF4A1, EIF4A3, EIF4EBP2, EIF4G2, EIF4H, EIF5AL1, ELAVL1, EMC8, EMP2, ENAH,
ENO1, EOGT, EPB41L2, EPHX1, EPS8, ERC2, ERCC2, ESPL1, ETFB, EVL, EXT2, EZR, FAABTP, FAM120A, FAM168B, FAM171A1, FAM199X, FAM20C, FAM216A, FARP1, FAT3, FAT4, FBL, FBLIM1, FBN2,
FBXO43, FECH, FGFR1, FKBP4, FLNB, FMC1-LUC7L2, FMO3, FNBP1L, FOXK1, FRAS1, FSCN1, FUBP3, FUNDC2, FUS, GAPDH, GATD1, GDI1, GFRA1, GLIPR2, GLRB, GLRX5, GLTP, GMDS, GNB1, GNG5,
GNPDA1, GNPTAB, GPC4, GPR161, GPR78, GPRIN2, GPSM2, GRHPR, GRID2, GRK2, GRK3, GRK6, GRPEL1, GSE1, GSK3B, GTSE1, H2AC4, H2AZ2, H3-3B, HADH, HAO1, HAUS8, HDAC2, HDGF, HEG1,
HIF1A, HLA-DRB3, HMCN1, HMGB2, HMGB3, HMGN2, HMMR, HNMT, HNRNPA0, HNRNPA1, HNRNPA2B1, HNRNPA3, HNRNPAB, HNRNPC, HNRNPK, HNRNPL, HNRNPM, HNRNPR, HNRNPUL1, HNRNPUL2, HOOK3, HOXC12, HP1BP3, HPSE, HRAS,
HS6ST1, HSD17B10, HSP90AB1, HUNK, IARS2, ICMT, IDH2, ILF2, ILF3, ILK, IMPDH1, IMPDH2, INCENP, INHBB, INSYN1, IPO4, IPO5, ITGAV, ITIH5, ITPR2, ITSN1, JPT1, KAT2B, KATNAL1, KAZN,
KCNK10, KCTD10, KCTD12, KDM1A, KHDRBS1, KIF15, KIF18B, KIF1B, KIF1C, KIF20A, KIF22, KIF4A, KIF4B, KIFC1, KIT, KLF12, KLF13, KLHL7, KNL1, KRT17, LAMB1, LAMC1, LARP1, LASP1, LBR,
LDHA, LDLR, LEMD3, LEPROT, LFNG, LGALS1, LHFPL6, LIMCH1, LIX1L, LMNB1, LMNB2, LMO7, LPCAT4, LPGAT1, LPP, LRIG1, LYPD6, MACROH2A1, MAD2L2, MAP3K20, MARCKS, MAZ, MBNL1, MCM3, MCM4,
MCM5, MCM6, MCM7, MCM8, MDFIC, MED12, MED14, MEGF9, MELTF, METAP1, MEX3A, MFAP5, MGAT4A, MIB1, MITF, MKI67, MMD, MOB1A, MPRIP, MRAS, MRPL11, MRPL12, MRPL13, MRPL51, MSN,
MSRB3, MTA2, MTCH1, MTCL2, MTMR12, MTPN, MVB12B, MXD3, MXRA7, MYBL2, MYCBP, MYH9, MYL12B, MYL6, MYO19, MYO5A, NAA10, NBEAL1, NBPF1, NCAM1, NCAPD2, NCAPD3, NCAPG2, NCKAP1, NDRG2,
NDUFA2, NDUFB10, NDUFB2, NEIL2, NEK2, NEK6, NEURL1B, NF2, NFYA, NHP2, NID1, NID2, NKD2, NLN, NME2, NMT2, NMU, NNT, NOL4L, NOP16, NPR2, NPTN, NRP2, NSD2, NUCKS1,
NUDT3, NUF2, NUP188, NUP98, NUSAP1, NUTF2, NUTM1, NXPE2, NXPH2, ODF2, OPN3, OSBPL5, OTOP1, PABPC4, PABPN1, PACSIN2, PAPSS1, PARP1, PAXIP1, PCBP2, PCBP4, PCDHA4, PCDHB13, PCDHGB4, PCGF3,
PCNA, PDE7A, PDGFRA, PDHA1, PDLIM1, PDLIM3, PDLIM5, PDZRN4, PEBP1, PFKP, PFN1, PGAM5, PGAP1, PGK1, PGRMC1, PHB1, PHB2, PHF10, PHF19, PIF1, PIK3R2, PIMREG, PIP4K2B, PITPNC1, PITRM1,
PKM, PKN2, PKN3, PKNOX1, PKP2, PKP4, PLA2G10, PLCB3, PLEKHS1, PLK1, PLP2, PM20D2, PMEPA1, POC1A, POLD2, POLE, POLE4, POLH, POLR1G, POLR2B, POTEF, PPIA, PPME1, PPP1CC, PPP1R14B,
PPP2R5D, PPP4R1, PRC1, PRDX1, PRDX3, PRELID1, PRICKLE1, PRKACB, PRKAR1A, PRKAR2A, PRKCA, PRKDC, PRMT1, PRMT2, PROS1, PRPF8, PRR11, PTDSS1, PTGFRN, PTMA, PTMS, PTP4A2, PTPN14, PTTG1, PXMP2,
PYGL, RAB33B, RAB3A, RACGAP1, RACK1, RAD21, RAN, RANBP1, RASGRP2, RBAK-RBAKDN, RBBP7, RBM14-RBM4, RBM3, RBM8A, RBPMS2, RCC1, RCCD1, RCOR1, REPS1, RFTN1, RHOA, RNASE1, RNPS1, RPE65, RPL10A,
RPL12, RPL13A, RPL14, RPL15, RPL17-C18orf32, RPL18, RPL19, RPL21, RPL22, RPL23, RPL23A, RPL27, RPL29, RPL3, RPL30, RPL32, RPL35, RPL37, RPL37A, RPL38, RPL39, RPL4, RPL41, RPL5, RPL7,
RPL7A, RPL8, RPLP0, RPS11, RPS14, RPS15A, RPS16, RPS17, RPS18, RPS19, RPS2, RPS20, RPS21, RPS23, RPS3, RPS3A, RPS4X, RPS5, RPS6, RPS7, RPS8, RPSA, RPSA2, RSL24D1, RSU1,
RUMY3, RUNX3, RUVBL1, S100A10, S100A13, SACK1D, SACS, SAP30, SAPCD2, SCUBE1, SDC2, SDHA, SEC14L1, SEPHS1, SEPTIN2, SEPTIN6, SEPTIN8, SERBP1, SERPINB6, SERTAD4, SETD3, SF3B1, SH3BGRL, SIDT2, SLC23A1,
SLC25A24, SLC25A3, SLC25A4, SLC25A5, SLC2A4RG, SLC39A10, SLC46A3, SLC4A8, SLC9A7, SLIT3, SMAGP, SMARCA4, SMARCC1, SMC1A, SMIM29, SNRNP200, SNRPD2, SNRPD3, SNRPF, SPAG5, SPC24, SPECC1, SPTAN1, SPTSSA, SRF,
SRI, SRSF1, SRSF2, SSRP1, ST6GALNAC2, STARD7, STAU1, STIP1, STK25, STK38, STMN1, STX2, SULF2, SUN2, TACC3, TAF4, TAF5L, TAGLN2, TBC1D5, TBCB, TBCD, TBXT, TCF19, TDRD9, TEAD1,
TET1, TFDP1, TGFB1I1, TGFB2, TIMM21, TIPE1, TK1, TKT, TLL1, TLN1, TMEM165, TMEM176A, TMEM176B, TMEM237, TMEM37, TMEM64, TMPO, TMSB15C, TMT1A, TNS3, TOP2A, TOP2B, TOPBP1, TPCN1, TPGS2,
TPI1, TPM3, TPX2, TRAP1, TRIM24, TRIM28, TRIM36, TRIM7, TTF2, TUBA1A, TUBA1B, TUBA1C, TUBB, TUBB2A, TUBB4B, TUBGCP4, TUFM, TYMS, UBA52, UBAC1, UBE2C, UBE2G1, UBE2G2, UBE2I, UBE2S,
UBE3C, UBL4A, UBL5, UHRF1, UNG, UQCR10, UQCRC1, UQCRC2, UQCRH, URB1, USP1, USP22, USP48, USP7, VANGL1, VAPA, VCAN, VCF2, VCL, VDAC1, VDAC2, VIM, VPS4A, VPS72, VSTM2L,
WDR1, WDR5, WWC2, YBX1, YWHAE, YWHAH, YWHAQ, ZBED4, ZBTB18, ZC3HAV1L, ZDHHC20, ZMIZ1, ZNF157, ZNF207, ZNF362, ZNF367, ZNF609

Set: GSE111247 0 V 6 TEMOZOLOMIDE HUMAN
Study: GSE111247
